# Cell-essential genes in an ARID1A_KD mutant background in HEK293-A, Mutation: ARID1A (ETG8289) KD

Organism: Homo sapiens
Source: BioGRID ORCS
Library: Toronto Knockout version 3 (TKOv3) (CRISPRn, knockout, Cas9)
Format: Pool, negative selection
Genes scored: 18053
Analysis: BAGEL
Study: Feng X (2022), PMID 35559673

Authors screened for genes essential in an ARID1A knockdown HEK293A cell line

Hits (1846):
BUB3 RPS11 EIF3I PSMB7 POLR3H HNRNPK UTP4 PSMA5 PLK1 RPL14 RPL8 HSPA9 RPS5 SF3B3 SF3B4 RACK1 DBR1 EIF3F CDK1 TBCA RCL1 PCNA WDR1 EIF3E CDC123
BANF1 INTS11 RAN IMP3 CCT2 POLR2L DDX46 NOP16 EIF3D PRPF8 WDR43 RUVBL1 LSM7 NUP93 POLR2C LSM2 SNRPD1 FBL PCBP1 CPSF4 EIF3A TXNL4A NAA25 CCT7 GPN3
NUP85 POLR1B CSE1L RRM1 PDCD11 PES1 RPLP0 TRAIP SSU72 DDX51 LRR1 DDX11 PSMA6 DHX9 QRSL1 NUP50 NOL6 SS18L2 NAA10 PSMC6 ALDOA HSPA5 COPA GRPEL1 RPL12
RPL3 GPN1 PSMB2 RPSA ALG1 YARS1 FTSJ3 PKMYT1 CCT3 SUPT6H CDC6 PSMD14 NLE1 VARS2 MARS2 CDCA5 PSMC1 CHORDC1 RANGAP1 TONSL PPP4C CFAP298 HEMK2 CDCA8 NEDD1
CENPN SRP19 ISG20L2 RPL11 NGDN SLC35B1 SART3 CDT1 WDR33 CCT5 RTCB XPO1 RPS2 KIF23 RRP9 VARS1 PSMG3 ZNF407 LONP1 SF3A3 CCT6A DYNC1I2 KPNB1 PSMA3 TSEN54
NOB1 PSMB5 SLC7A6OS NUDT21 PSMD7 SAMM50 GEMIN7 SF3B1 IPO13 RUVBL2 CENPM SPOUT1 PRPF38A DHX15 PSMB4 WDR74 RPS16 ELP5 DOLK CDIPT RBM17 PRPF38B RPL18 DKC1 NUDC
CCT8 GNL3 ELOB NAA38 EIF4A3 RPS14 MRPL28 POLR3A EXOSC5 DHDDS ATP6V0C AARS1 SNW1 RPS3 SUPT16H RPL10A NDC80 THOC3 NARS1 PSMA4 URB1 NUF2 SNRPA1 TSFM TLK2
RPA1 HEATR1 CENPC DAP3 SAE1 PRPF4 MAD2L2 ABCE1 POP5 PSMC5 DDX55 ELL PSMC2 RMP24 PRMT5 RFC5 NOC4L ACTR1A PTPMT1 CKAP5 POLR2E DHX37 NUTF2 PRMT1 POLR2F
GUK1 PPP1R8 ACTR10 PSMA7 CNOT3 CENPW RNMT CACTIN SYMPK CIAO2B AFG2B INTS9 MTG2 RBBP4 ARF4 RARS2 EIF3B MRPL45 NVL ERH ARL2 SNU13 ACTR2 PSMD2 SMU1
KIF11 NDOR1 SRSF1 EXOSC7 PRPF19 MRPL57 RAC1 DDX19A SDE2 PRIM1 WDR77 OGT VCP UTP20 MTOR HNRNPU NOP58 MCM5 POLE2 ATP5F1A U2AF1 MPHOSPH10 KNTC1 PSMA1 CFL1
POP7 EIF2S3 IARS1 CEBPZ NAA20 CSTF1 HINFP WDR24 PSMA2 CDC37 TUT1 DUT DTL UBL5 BUB1B RABGGTB CHCHD4 NUP205 SMC3 EFTUD2 EIF4E RNGTT MAK16 ATP6V1B2 SARS1
TCP1 SMC4 TIMM10 RBBP5 CPSF1 ALG2 MRPL53 RPL23 WAPL EXOSC4 ATP5F1B TOP2A UBA3 MTREX ELP6 RAD21 BUD31 LTO1 RPS19BP1 RFC3 NIP7 THOC2 METTL3 LARS1 RIOK2
RPF2 GEMIN8 EEF1A1 TBL3 TPT1 SUPV3L1 TEDC1 CCT4 RAE1 PSMD4 RPL18A COPS5 ANAPC2 SHQ1 TSR1 GEMIN5 ATP2A2 MOCS3 EIF4A1 UTP23 DGCR8 TIMELESS GAPDH EIF5B KARS1
RBX1 RCC1 EIF2S1 UBE2I ERCC2 EIF2B1 SKA2 ETF1 SF1 NXT1 GET1 MARS1 CDC23 MCPH1 PARS2 TELO2 RRP1 NSMCE3 GPN2 WDR18 TFB2M CTC1 RBM25 SETD1A TPX2
RPL30 NHP2 LSM3 SRBD1 ARPC4 TUBGCP4 NRF1 TSEN2 CDC5L RPLP2 TUBG1 RPS9 PSMD12 DDX3X RPS23 GTF2A2 PLRG1 CTDP1 FARSB WDR82 MIS18BP1 MED26 ILF2 MEPCE RPP25L
COASY PSMD13 SNRPB SNUPN RPAP1 POLR2H DDX59 DAD1 HSD17B10 DHPS NXF1 NAE1 RPL38 UBA2 RRS1 NCAPH PPIL4 VPS28 TUBB POLR3C DNAJC17 NOL9 PDPK1 TUFM MASTL
UBA52 ATP5PO SRP14 CTNNBL1 UTP15 HIRA MRPL34 AURKB SNRPD2 DDX49 MRPL13 CHEK1 COPE SMC1A CENATAC RPL7 MTPAP EEF1G CDK7 RFC2 SYS1 WEE1 INTS3 DYNLRB1 CWC22
RPP21 CDC20 CDC42 EIF3G PDRG1 EIF1AX ECD KTI12 HSCB EIF2B5 NOP9 OIP5 WDR12 THG1L TARS2 FARSA DDOST CHAF1A PELP1 PSMD3 TEFM TRMT112 KPNA2 RPP30 RPN1
MRPL33 MRPS14 SAP18 NUP153 RAD1 SRSF3 RPL27A TWNK DCTN6 RACGAP1 NCAPG RAD9A DDX10 CSNK2B RFT1 POLR1C DPAGT1 GTPBP4 GARS1 LUC7L3 MED30 HDAC3 RPS19 SACM1L ZNHIT2
EIF3M RPP38 FNTB SPC25 ENO1 PUF60 NUP133 VMP1 LARS2 CDC73 METTL1 NUP88 LSM10 ANAPC4 ACTR3 GET3 WDR5 NUP98 UTP6 AQR POLR2G UBA1 CHAF1B CDK12 TICRR
WDHD1 POLR3K LIN52 PWP2 MAD2L1 TRAPPC3 DDX21 CDC45 BOP1 WDR75 NAA50 ATP6V1A UTP11 LSM6 PMPCB NCBP2 PMPCA PREB PRPF3 CDC27 ABT1 CDC16 CTU2 RPL35A FEN1
TRAPPC11 TOMM40 RPL13 RPL31 HAUS1 ANKRD49 DDX54 SARS2 YJU2 LYRM4 TARDBP SNAPC2 CUL1 XRCC6 MRPL41 INTS8 NELFB AASDHPPT TACC3 BUD23 ELP3 SKA3 URB2 RBM39 NSMCE1
SNRNP200 HJURP XRCC5 SRSF11 DMAP1 STAG2 MYC METTL16 TRAPPC1 ARCN1 POLR2B MED11 RPL35 HAUS3 PPIL2 NUBP1 FARS2 PHB2 ANAPC11 RRN3 KATNB1 POLR2D POLR1A GPS1 SF3A1
MRPL38 DHX8 PRPF40A HNRNPL EFL1 UBE2M SF3A2 THAP1 ESPL1 DDB1 RCC1L PSMC4 WDR46 CCNK EXOSC2 GINS2 MCM2 HSF1 PLK4 IMP4 TUBB4B SBDS PAFAH1B1 ROMO1 NOP2
DHX33 DCTN5 BRF1 PSMB6 RPA2 THOC5 POLG2 PSMD11 PRPF31 NUP214 SNRNP35 EXOSC3 TAF7 MRPL35 XRN1 URM1 LAS1L POLD3 PSMB1 MRPS24 PYROXD1 WDR25 ELP4 MRPL44 CCNA2
EEF2 DNLZ RAD17 PAK1IP1 HARS1 PNPT1 VAC14 BYSL SPC24 NOP56 HAUS8 NOL11 RPS15A ZNF207 RPS13 POLD2 CHTF8 RAD51 RPL13A MRPS16 SDAD1 CPSF2 DDX39B TAF13 EIF1AD
AAMP TRIM37 NUBP2 VPS29 FXN TAF6 NAA30 POLR3B ORC6 AFG3L2 PTPA LMNB1 COPB1 RPL27 NELFCD HYOU1 BANP RPL5 RPL28 NAT10 FAU DCTN3 UPF2 MNAT1 TDP2
CDC40 HYPK HAUS4 PCID2 PPP1CB SMS DDX23 NSF CDK11A AURKA MFAP1 NEDD8 NOC2L TSLIG1 PTCD3 DTYMK MRPL15 ALYREF CTCF BCCIP CSTF3 ORC1 VMA22 RPL19 CINP
SNRNP40 SKA1 TRAPPC4 COPB2 DRD5 MCM3AP DDX5 INCENP RPS8 MCM10 GMPPB INTS4 SRRM1 TIMM44 MST1 ZNF574 DDX56 TEN1 TAMM41 DSCC1 MCM4 TXNL4B ZPR1 SSRP1 KIN
TAF12 CIAO3 TIMM23 RPS29 HSPA14 TRMT61A DCTN2 TEX10 SEC61A1 RMP64 SF3B5 TSR2 CIAO1 ATL2 MRPS21 UBR5 UTP3 RBM48 TIMM13 RPP14 DDX18 NUP58 ANAPC5 DYNC1H1 TBCC
ATP5F1D CPSF3 TRRAP MRPS18B MRPL39 EFNA3 MRPS11 TAF5 MRPL37 PPA1 RPL37A SEM1 DPY30 SPCS2 NDC1 C1QBP AURKAIP1 THOC7 COPS6 EIF2B2 GINS3 CUL2 CCNH DDX6 MCMBP
RTEL1 FDXR EXOSC10 CIAPIN1 SLU7 MRPS34 SF3B2 MED8 PSMB3 SINHCAF XPO5 RPS18 CENPO RPL4 NUP62 EPRS1 TBP RPS25 CMPK1 MRPL47 PTPN23 ZCCHC9 STRAP PCF11 NOC3L
XRN2 KRR1 KIF18A NCBP1 KIF14 SNRPD3 WBP11 TUBGCP3 INTS2 PNN AIRIM EARS2 RPL36 BRF2 ELAC2 TBCE EXOSC8 POLR2I ZFX MED20 NAA35 LCN1 CTR9 DNAJA3 GTF2H3
PHF5A KIF22 RPA3 GTF2B MMS22L UBE2C PFDN2 SMNDC1 NSL1 CIT MCRS1 SGO1 ISCU WDR4 DCAF13 ACTR6 ZNF830 KAT8 RRP7A RHOA SLC22A31 NFYC DOHH MCM6 NSMCE4A
EIF6 NARS2 TOP3A DIDO1 COPS8 EXOSC9 UAP1L1 CARD9 PLEKHD1 USP5 FCF1 NOLC1 ATP6V0B CTDNEP1 TERF2 TINF2 CDC7 MRPS12 EXOSC6 DNAAF10 MRPL14 DIS3 CFAP20 INTS5 GTF2E2
MRPL4 TBCB CFAP410 LSG1 DDX24 DEXI CDK9 TRMT5 TPR CHERP INTS7 ZZZ3 RNPS1 KRI1 NFS1 ADSL ASH2L SKIC8 WARS1 RABGGTA THAP12 RBM22 PI4KA RANBP1 PKM
STIL GRWD1 YKT6 GNL2 CLP1 KANSL1 TUBE1 YRDC SRFBP1 AIFM1 TOMM22 ATP6V1E1 SMC2 VPS13D EIF5 NPAT GOSR2 CCNB1 NOL10 APOLD1 XTBD1 KIF20A PSMG1 NOL7 CENPT
SNRNP27 GFER NELFA RPL15 MRPL21 ELP1 RNPC3 RBBP6 IPO11 SMG5 CRAMP1 LCN8 POLE IBA57 CLNS1A IPO9 SAP30BP PGS1 PSMC3 MRPL12 MRPL11 ENY2 GNB1L BRD8 TTI1
SRP9 CRCP POLRMT EIF5A DDX41 RPP40 DDX47 ZC3H18 RRM2 MSTO1 THOC1 LCN10 EMC1 ELP2 MED18 MRPL10 SNRPF PHAX MAT2A BUB1 NDUFAB1 DONSON HUS1 RPLP1 RPTOR
CBLL1 RIOK1 BAP1 DLGAP5 LARP4 SLBP DARS1 NCAPD2 OSBP HARS2 RPUSD4 LYPLA2 UBTF RRP12 OTUD5 YAE1 GTF2A1 EIF3J QARS1 ESCO2 TUBD1 MRPL18 GTF3C5 MOB4 CCDC174
YARS2 INO80 YY1 TDG TOE1 EIF3H GRB2 RPS3A ARMC7 VPS25 PMF1 TFAM HEXIM1 ANKLE2 MZT1 ZNHIT6 RPL10 NUP43 ZMAT5 MRPS18A MRM2 GNL3L NOP14 CLTC POFUT4
C1D RFC4 TAF1A SART1 GBF1 SUPT4H1 NSUN4 HGS RPF1 PSMG2 PISD COPS3 SEMA3G WDR36 SEH1L FCGR1A TPI1 RARS1 RIF1 HAUS5 POLA2 MRPS2 NUP155 SKP1 TAF3
SRSF7 TAF1C DNTTIP2 ATP6V1F PDAP1 ZBTB11 VPS72 COX5A POP1 GLRX5 MRPL54 ACKR5 WARS2 NONO PPP1R11 CENPI IGFALS SUGT1 C8G VIRMA NUP188 MRPS35 TOPBP1 TANGO6 MIS18A
PCBP2 HNRNPH1 PDE4DIP DDX27 SCNM1 GABPA SNAPC4 MRPL22 MMS19 FDX2 NPLOC4 PTP4A2 TTI2 IPO7 PSMD8 OPA1 MIPEP UTP25 MRTO4 GPKOW GSPT1 E4F1 SUPT5H FBRS TTC27
RNASEK XPOT MEAF6 LAGE3 ATM MFN2 PAQR4 ATP6V0D1 MDN1 ALG11 TMEM204 TRMT6 MRPS18C SMARCD1 NIPBL BLM NASP PDCD7 PSMG4 PRUNE1 PFN1 PABPC1 MSRB1 PRELID1 ARRDC1
RTTN TBCD ARF3 DSN1 MRPS23 NMD3 LSM5 HUWE1 MIS12 RPL32 TUBGCP5 RIC8A TMEM242 IGF1R MED7 FBXO5 SPEN ZBTB17 FLYWCH1 ASNS NUS1 ZC3H3 CBLL2 WDR55 SLC39A5
RAD51D CCDC86 RNF8 YTHDC1 RBFA USP8 ZNHIT3 SRCAP EXD3 NUCLEOLIN RBM19 NDUFB7 TLN1 PABPN1 EIF2B3 PDE12 PSMD6 DDX20 LCN15 LSM4 WDR73 NUFIP1 WDR70 EIF2S2 COX7C
DNAJC19 GTF3C1 NXPH4 LETM1 NCKAP1 SEC13 UBE2S MED14 POLR1D UBAP2L CHMP6 AATF PPP6C HTATSF1 PSMD1 EEFSEC PRLH EIF5AL1 ATP6V1D TIPIN NCAPG2 EIF2B4 ARPC3 ANAPC1 ATP6V1C1
CRNKL1 TSLIG3B GFM1 RPL34 BRIX1 PIK3C3 UQCRFS1 GLE1 COPZ1 BRK1 USP39 MRPL3 OXCT2 KIF2A LSM11 RPS21 SERBP1 MTBP NAF1 UBR4 TRNAU1AP GPATCH1 AFG2A SETDB1 CTBP2
PPWD1 MRPL49 NUP160 COPS2 TMA16 PFDN6 PSTK GLTP GALNT6 RABL6 RPE MSL1 KDM2A YTHDF2 NSMCE2 MORN4 C19orf25 MRPS7 ZWILCH DRAP1 DNA2 ZNF236 SOD2 PTGDS IGBP1
SMG1 ILF3 PPP1R2 RNF40 CENPK PRR25 COX5B ENTR1 TAF2 SYF2 VMA21 NCF1 DDX28 MRPL51 U2AF2 C19orf53 DHX38 TRIAP1 ENTPD2 SFSWAP MBD6 KLF16 TSEN15 C9orf78 MED23
SETD1B POLR2A PRORP ACTR8 SUGP1 QRICH1 EWSR1 ESS2 TRAPPC8 TAF10 GTF2H1 ERAL1 CELA1 ATP5PB SEC16A NACA DDX52 TOMM20 RNF168 PPP2R1A PELO TRIT1 FBXO42 ELOF1 ARGLU1
SRPRB MED15 GFI1B IK CARM1 EP400P1 KIAA2013 POLG YAP1 MYBBP1A ZMAT2 CLIC3 SIGLEC6 SMC6 ARIH1 ZNF777 WDR3 UTP14A MAP2K7 DND1 CXXC1 ORC2 ALG13 OR2C1 LSM12
GTF2F2 ALG14 OBP2A DR1 SOAT2 CPSF6 VPS35 TIPRL PHB1 HAUS6 CDCA3 RHEB EXOC4 UROD EMC7 STAC3 RPS27 DNAJC8 PGK1 RNF20 LRPPRC PAXBP1 GEMIN6 POLR1H ESPN
NDUFB10 RNF7 PTBP1 TUBGCP2 TTC4 HAPLN2 MAU2 HEBP1 REXO1 CFDP1 MAPK8IP3 MAN1B1 MRPL50 AHCTF1 RPL9 GTPBP10 SBNO1 C10orf71 GTF3C4 ARF1 MAPT SLC25A26 NFE2 GTF3C3 MRPL24
PFDN5 SP1 SRRT PARD3 GAR1 BICDL2 FBXL12 FAAP24 ZWINT HOXC10 GTF2H4 PLA2G12A ATP5PD STUB1 ATR VHL SPRTN NPDC1 MRPL42 TRMT1 ACTL6A RANBP2 MRPL2 CDC26 RPL7A
PI4KB YWHAE RADX SURF2 STAT5A SMG6 OXA1L GTPBP8 NOPCHAP1 TARS1 DPP7 IQGAP3 SARDH DRG1 NDUFAF8 PNPLA7 ATXN7L3 B4GALNT1 UQCRC1 DDN CHMP1A KANSL2 HAPSTR1 EME2 NUDT19
PRP4K CENPL COA7 CAP1 TTK INTS15 DDI2 PDCD2 TXN2 SNRPE ERCC6L CHMP2A PPRC1 PPP1R15B KPNA6 ATP6V1H RAB11FIP3 DIPK1B ALX3 ORC3 PFDN1 COX15 SEC61B MCM7 RPAP3
NMT1 MRPS6 DPH3 GATB WDR62 PZP COG1 SCFD1 RBMX NDUFB8 H2AZ1 SUSD3 ECT2 PRELID3B PEF1 RMI1 PDCD5 PPP2CA TMEM258 ACTA1 NOL12 NUP54 ZC3H10 HSP90B1 BEST4
ZFC3H1 ORC5 RBM14 TNPO1 TRAF7 TAF11 SPCS3 STX18 DNASE2 SPDL1 PA2G4 MRPL48 TMEM53 CUL3 ADAT2 HPD RBMX2 OTUD4 ANTXRL WBP1 CLSPN KAT2A SNRNP70 SUDS3 TRNT1
ATRIP DEPDC1 TTC1 NUMA1 U2SURP INTS1 UFD1 DNAJA4 PKN2 TRUB2 UXT MTRF1L NPY4R KNL1 RERE MRPL17 HDAC5 ZC3H8 SFPQ RHOT2 CCDC17 ADAM15 DPF2 IL3 PIP5K1A
MECR GEMIN4 ABCB7 PARL BPTF SEPHS1 POLR2K CLASRP KIF2C NECTIN4 TMEM151A PRSS27 MED21 LIN54 DDX53 TAF1B PGGT1B HAGH MZT2B RXFP4 MEIOB RNF208 PARN SNIP1 CWC25
MTG1 AFDN CACNB3 MED6 TIMM22 SEPSECS ERCC3 HCAR1 PTTG1 SRPRA PERM1 TEKT4 ARPC2 POLA1 CENPX TAF9B EXOSC1 NDUFA13 SASS6 TCOF1 PCYT1B DPH7 RNASEH1 GEMIN2 CCDC12
MAGOH NOP53 RBBP8 SOD1 ISCA1 ATP6V1G1 SYT11 RPAP2 MED25 POLR1G SIX2 PLEKHM1 SMPD3 MEX3A NEK1 SGF29 GADD45GIP1 SRP68 AQP5 NT5C1A BRI3 MRPL43 CHTF18 BRCA1 RXRA
DMRTB1 COL5A1 THOC6 PMEL POLR1E MRPL46 TOP1 CENPH RAD51C FKBPL ATP5F1C TFB1M VHLL ABCC6 TIMM29 LARP1 COG8 GMPS PRC1 SLC34A3 METRN ZSWIM8 UQCRH FAM230A COX14
TXN NSRP1 NAA15 TOR4A PIP4K2C PALB2 CENPA CCNC BIRC5 NUDT17 SEMA4A DPH5 SDHC MINDY1 PDXDC1 PIAS4 CHCHD1 DCAF7 ANGPTL8 GZMM RNF113A HS6ST1 AKIRIN2 NAB2 NFATC2IP
KCNJ9 CYP17A1 CNPY2 ARFRP1 GLIS2 SHLD2 BHLHA15 MRPL55 RTF2 MED17 FAM3C RPN2 A2M DIABLO RPL41 MRPS31 OXLD1 PPP1R35 PAICS SEC63 DNM1L TMEM250 GPR61 FXYD6 C16orf89
SLC6A12 RPRD2 PTDSS1 SNF8 POLR3E KREMEN2 PRR12 RIOK3 TSEN34 SRSF2 LCN6 PTX4 ZMYND10 C12orf56 USE1 ENKD1 YEATS4 MRPL9 PNO1 IKZF2 ZC3HC1 PFKM NOM1 CNOT1 MED13L
FBP1 DIMT1 LTV1 MAD1L1 PYM1 CD69 XYLT2 HIGD1B INHBE NFE2L3 BTAF1 ZNF622 ITGA10 DENND10 ELN MPRIP PPIE IPO5 HNRNPF ARX CTU1 RPS4X MLST8 HMGCS1 ZC3H11A
CHMP7 P2RX1 LEMD2 SNAPC3 NKAPD1 ANXA9 IRS2 NDUFA11 SLC9A3 RAB43 REV3L JUN LAMTOR5 SSBP4 C16orf96 ANAPC13 BMS1 BCL2L12 PCM1 ACY3 NPL AMIGO2 PDK3 COMMD4 STT3A
RBM8A HJV MYO1H CENPP PTGDR TAF8 NAPA PABPC4 EIF4G1 WDR26 COX6A1P2 UTP18 PIH1D1 COX20 ANKRD52 AGAP2 NOL8 PLEKHO1 BRMS1 SMG7 WNK1 C2CD4D NRDE2 MALSU1 RSRC2
HMGCR CFAP97 HCFC1R1 USPL1 RRP15 WASHC2A SHOC2 NDUFB9 XAB2 BCAS2 NRDC SFR1 METTL14 NUP37 HSP90AB1 PDZD7 EGFL7 FANCC IMPDH2 TIMM50 TOR1AIP1 BRCA2 SLC35A2 HNRNPA3 MCTP1
OS9 RHOG PTK2 XRCC3 MRPS15 ARMH1 NDUFB11 ITGB1 DCTN1 TXLNA POLR3D DBF4 ATP5ME NGRN MRPS22 PAF1 TP53BP2 IFT140 VASN TSACC TAB1 ISCA2 COXFA4L2 MMGT1 INO80B
ENSA NTHL1 CCAR2 KCNK16 TNS2 SP2 TPSG1 TMEM167A FAM106A CLDN6 SMARCA5 OTOP1 AHSA2P MRPS28 TNPO3 PDCL GATC GADD45B PDCL3 BARD1 PHC1

Cells: HEK293-A (Embryonic Kidney Cell Line)
Setup: Timecourse, 21 Days, Mutation: ARID1A (ETG8289) KD
Phenotype: cell proliferation
